Organism: Mus musculus
Source: Enrichr library Drug Perturbations from GEO
Set type: genes differentially expressed after treatment with a drug or compound
Resource: http://www.ncbi.nlm.nih.gov/geo/

Up-regulated or higher (160):
Actb, Actc1, Actg1, Actg2, Aldoa, Ankrd1, Apex1, Arhgdia, Atp5mc1, Atp5mc3, Basp1, C1qbp, Calr, Ccn2, Cct3, Cdk1, Chchd1, Chrna1, Ckm, Cox6a2, Cox7a2, Crip2, Csnk2b, Csrp3, Dusp1,
Eef1a1, Eef1g, Eef2, Eif2b1, Eif4a1, Eif4g1, Emg1, Eno1b, Eno3, Ero1a, Esd, Fam162a, Fau, Fhl1, Fth1, Gapdh, Gm10335, Gm16374, GM3601, Gm4076, Gm6402, Gm6788, Gm8225, Gpi1, H19,
H2ac23, H2bc13, Hax1, Hmga2, Hspb1, Ilk, Itch, Itgb1bp2, Jund, Laptm4a, Lgals1, Lmod2, LOC100044627, LOC100503055, LOC100504949, Lox, Loxl1, Mb, Mlf2, Mrpl20, Mustn1, Mybph, Myh3, Myl1, Myl12a,
Myl2, Mylpf, Nme1, Nudt2, Pabpc1, Pcna, Pfn1, Pgk1, Popdc3, Ppia, Ppp1ca, Ppp1r14b, Prep, Psmb3, Rack1, Rpl12, Rpl17-ps10, Rpl17-ps9, Rpl19, Rpl23, Rpl23a, Rpl26, Rpl27a, Rpl3, Rpl31-ps17,
Rpl34, Rpl35, Rpl35a, Rpl37a, Rpl38, Rpl39, Rpl41, Rpl5, Rpl6, Rpl7a, Rplp0, Rplp1, Rps10, Rps11, Rps14, Rps17, Rps18, Rps18-ps6, Rps2, Rps23, Rps26, Rps27rt, Rps28, Rps29, Rps3,
Rps3a1, Rps4x, Rps5, Rps6-ps4, Rps7, S100a11, S100a4, Serpine1, Sfr1, Spp1, Ssna1, Tagln, Timp1, Tmbim1, Tmem41a, Tmsb10, Tmsb4x, Tnfrsf12a, Tnnc1, Tnnc2, Tnni1, Tnnt2, Tnnt3, Tpm3, Tpm4,
Tpt1, Tuba1b, Tubb5, Ube2s, Uba52, Uqcrb, Uqcrh, Vim, Xirp1, Ywhaz

Down-regulated or lower (440):
Ly6c1, Aco2, Dctn2, Fh1, Ddx17, Svil, Crlf1, Bhlhe40, Bloc1s1, Map1lc3b, Atp5mk, Plaat3, Laptm4b, Glmp, Cct7, Smc4, Gatd3a, Lypla2, Fkbp3, Eif3f, Gsk3a, Pdlim3, Idh1, Kifc3, Rpl8,
Gadd45a, Mbnl1, Mxra8, Atp6v0d1, Ier2, Nudt4, Tns2, Wbp2, Snai2, Porcn, Psmb4, Cenpa, Myh7, Tusc3, Map7d1, Gstp1, Trir, Csrp2, Ap3s1, Slc38a2, Cd200, Klf4, Zfp955a, Rps13, Dync1li1,
Aamp, Atp5f1d, Ppic, Lamtor5, Cox5a, Rps12, Rhbdf1, Acadm, Msln, Kdelr1, Gm19579, Ccnl2, B2m, Pisd, Nedd8, Tmed9, Ctnnb1, Rnaset2a, Sqstm1, Tmco1, Vapa, Xist, Rhoq, Hsp90b1, Rps15a,
Postn, Glo1, Igfbp4, Oaz1, GM20253, Ifitm3, Cpe, Cox4i1, Rad21, Hes1, Etfa, Pls3, Vasp, Sdhc, Wsb1, Abhd4, Pdcl3, Rab6a, Sdha, Camk2g, Rnf145, Plin3, Atp5f1b, Sdf2, GM19558,
H3f3a, Clint1, Chtop, Tor1aip2, 4921524J17Rik, Spry1, Cdh11, Ccdc80, Selenok, Picalm, Septin11, Igfbp2, Ccn1, Jdp2, Stmp1, Ptgr1, Atp5pb, Psenen, Syap1, Sh3bgrl3, Ssr3, Cnbp, Atp5pd, Ube2d2a, Gnpat,
Marcks, Pcbp1, Lypla1, Rpl37rt, Lamp1, Lrrn1, Rhoa, Rpl22, Pdzrn3, Psmd1, Gns, Scd1, Nptn, Csrp1, Ube2v1, Sem1, Hspa5, Tmem123, Snx17, Sdc2, Pkia, Hspa8, Rwdd1, Eef1b2, Gm3150,
Rpl14-ps1, Ttn, Stk38, Lmo7, Atp5mf, Chmp5, Hmgn2-ps1, Pdlim2, Junb, Sh3bgrl, Myh4, Fstl1, Arpc2, Rplp2, Ndfip1, Wfs1, Fgfr1, Srsf1, Hes6, Nupr1, Eif4g2, Pkp1, Hnrnpm, Zfand6, Wasf2,
Tubb2b, Cst3, Cbx4, Atp6v1a, Ech1, Pacsin2, Rsrp1, Unc5b, Atp6ap1, Grina, Mylip, Mgp, Fkbp1a, Srp14, Serpinh1, Kif5b, H1f2, Btg1, Bgn, Tmem230, Npdc1, Mt2, Inppl1, Pdcd5, Snx2,
Plpp1, H2bc4, Lrrc58, Chic2, Nutf2, Arl6ip5, Egr1, Ftl1, Actr3, Arl1, Slc44a2, Scamp1, Flot2, Scpep1, Acta1, Dstn, Rab18, Cd9, P3h4, Fis1, Ptp4a2, Ctdsp2, Elob, Phlda1, Fkbp9,
Ell2, Cd99, Tenm3, Gps1, Atp6v1f, Itm2b, Glod4, Plat, Hspe1, Ywhag, Adam9, Errfi1, Rps25, Edem3, Dpf2, Sucla2, Ndufa6, Nid2, Jpt1, Cav1, Cltc, Myod1, Eif1, Ctnna1, Snrpe,
Mff, Tpm1, Col6a1, Emc2, Hnrnpa3, Psap, Neat1, Wls, Adsl, Pip4p2, Tceal8, Ube2d1, Smim14, Gpc1, Rbm7, Hnrnpk, Chrnb1, Pkig, Ywhae, Cstb, Slc7a5, Ltbp3, Cs, Tcl1b3, Rps9,
Cebpb, Fads1, Stk17b, S100a10, Tspo, Ccn4, Phlda3, Eif4a2, Mid1ip1, Adcy7, H3f5, Prss23, Dhx15, Ahsa1, Pdlim4, Nsfl1c, Emp1, Mmp14, Fgfrl1, Bcap31, Rcn1, Atp1b3, Cbx6, Clta, U2af1,
Mtmr6, Chac1, Ndufb6, Ptgs1, Cox17, B230219D22Rik, Ndufc2, Hnrnpa2b1, Col5a2, Adss1, Col5a1, Ap2m1, Col18a1, Sptssa, Pltp, Rpl27, Ier3, Tcf12, Atxn10, Myh8, Cct8, Myog, Actr2, Srsf9, Myh9,
Ets2, Mymk, Cnih1, Gnb2, Rbbp7, Npc2, Gdi1, Ect2, Flna, Gm10221, Set, Myom2, Grn, Serpinf1, Ssbp1, Cdh15, Fam98a, Capns1, Maged1, Pgam2, Gm11847, C78339, Klc1, Mdh1, Atp6ap2,
Tgfb1, Anp32b, Flot1, Igfbp5, Itm2c, Atp6v1d, Rtl8a, Casq1, Pdia3, Casq2, Ajuba, Col1a2, Ugcg, Ftsj1, Fbn1, Sypl1, Chchd2l2, Ivns1abp, Ndufs2, Actl6a, Rcn2, Lrp1, Tnni2, Gsn, Hp1bp3,
Hrc, Gm11702, Phldb2, Pygm, Aqp5, Ndufv1, Pacs2, Ndufa2, Atf4, Sec61g, Ndufa7, Capn2, Atp6v1g1, Cd81, Gm12191, Rab11b, Cbfb, Tmem126a, Atp13a3, Suclg1, C1qtnf3, Nsun2, Pcolce, Ankrd10, Gabarap,
Thbs1, Elovl5, Ndufb5, Akirin1, Gm8203, Vps35, Nelfb, Ndufs7, Cyb5r3, Prkar1a, Gm2710, Psme1, Ndufa1, Tnnt1, Srp54a, Cnn3, Ndufa13, Crip1, Rhob, Manf, Morf4l1, Rheb, Islr, Ddit4, Cul4a,
Btf3, Amfr, Idh3g, Lrp10, Cited2, Txndc9, Pgam1, Cox7a2l, Ecm1, Copa, Pmaip1, Ccnd3, Atraid, Ndrg4, Tob1

Gene set: Hydrogen Peroxide 784 mouse GSE3078 sample 3596
Study: GSE3078
